Gene list: Pyridoxine (hydrochloride)_Hs 766T
Species: Homo sapiens
Database: Harmonizome dataset Tahoe Therapeutics Tahoe 100M Perturbation Atlas
Description: Pyridoxine (hydrochloride) perturbation in Hs 766T cell line (Tahoe Therapeutics)
Set type: drug perturbation
Association: gene-drug perturbation associations by differential expression of gene following drug perturbation
Measurement: gene expression by RNA-seq

Increased expression (100):
LMO7 NRG1 TXNRD1 PLEC EZR DDX60L MYH9 EMP1 MACF1 AHNAK2 MKI67 HSD17B2 ITGA2 MYOF STAT1 MBNL1 AHNAK DSPP CD44 IFIT1 TPM3 SLK SLTM NAMPT AOPEP
IFIT2 TOP2A FLNA DPYD FOXP1 SPTAN1 EHF SAMD9 SPTBN1 HUWE1 KCNK1 JAG1 LGR4 H1-0 PRELID2 HSPA8 CDC42BPA SERPINB5 RSAD2 PDE4D LNPEP APP YWHAQ IFIT3 ARHGAP23
ANLN TBC1D5 EXOC6B FLNB NEK7 PPP1R15A CAPRIN1 MX1 PTTG1IP MEIS2 MSN SRRM2 PARP4 CKAP5 BCL2L1 ANXA11 LRRC8C TNFRSF21 FSTL1 AFAP1 CEMIP TGFA MTAP BCAR3 ARGLU1
PLK2 APLP2 UACA COL17A1 STK4 SOX5 NCKAP1 AFG2A PTPN13 NIBAN2 VMP1 RIN2 ARHGEF12 MECOM TGFBR2 PLEKHG5 CAPRIN2 SMC1A PDLIM1 DDX3X OGA CKAP2 ANKRD36 DST DDX60

Decreased expression (100):
- TIMP3 (TIMP metallopeptidase inhibitor 3)
- RPS21 (ribosomal protein S21)
- MTSS1 (MTSS I-BAR domain containing 1)
- B2M (beta-2-microglobulin)
- TMSB10 (thymosin beta 10)
- NDRG1 (N-myc downstream regulated 1)
- RPS6 (ribosomal protein S6)
- MT2A (metallothionein 2A)
- GAPDH (glyceraldehyde-3-phosphate dehydrogenase)
- HERC4 (HECT and RLD domain containing E3 ubiquitin protein ligase 4)
- PTMA (prothymosin alpha)
- TPT1 (tumor protein, translationally-controlled 1)
- RPS8 (ribosomal protein S8)
- POTEF (POTE ankyrin domain family member F)
- CD55 (CD55 molecule (Cromer blood group))
- STC1 (stanniocalcin 1)
- TRIO (trio Rho guanine nucleotide exchange factor)
- GNAS (GNAS complex locus)
- LDHA (lactate dehydrogenase A)
- RPS13 (ribosomal protein S13)
- RPS19 (ribosomal protein S19)
- RPLP1 (ribosomal protein lateral stalk subunit P1)
- RPL11 (ribosomal protein L11)
- INTS6 (integrator complex subunit 6)
- RPLP2 (ribosomal protein lateral stalk subunit P2)
- HLA-B (major histocompatibility complex, class I, B)
- ALCAM (activated leukocyte cell adhesion molecule)
- PDLIM5 (PDZ and LIM domain 5)
- IGF2 (insulin like growth factor 2)
- RPL23 (ribosomal protein L23)
- RPL37 (ribosomal protein L37)
- HM13 (histocompatibility minor 13)
- RPL35A (ribosomal protein L35a)
- PLS3 (plastin 3)
- EXT1 (exostosin glycosyltransferase 1)
- IFITM1 (interferon induced transmembrane protein 1)
- IFITM3 (interferon induced transmembrane protein 3)
- S100A10 (S100 calcium binding protein A10)
- HSPA5 (heat shock protein family A (Hsp70) member 5)
- HSP90B1 (heat shock protein 90 beta family member 1)
- RPS25 (ribosomal protein S25)
- KCNMA1 (potassium calcium-activated channel subfamily M alpha 1)
- MARCKS (myristoylated alanine rich protein kinase C substrate)
- S100A9 (S100 calcium binding protein A9)
- RPS24 (ribosomal protein S24)
- PPDPF (pancreatic progenitor cell differentiation and proliferation factor)
- RPL34 (ribosomal protein L34)
- HSPG2 (heparan sulfate proteoglycan 2)
- FTL (ferritin light chain)
- LOC112694756 (uncharaterized LOC112694756)
- HMGA1 (high mobility group AT-hook 1)
- RPS23 (ribosomal protein S23)
- RAI14 (retinoic acid induced 14)
- IFI27 (interferon alpha inducible protein 27)
- RPL8 (ribosomal protein L8)
- RPS14 (ribosomal protein S14)
- GNB1 (G protein subunit beta 1)
- EFHD2 (EF-hand domain family member D2)
- RPL31 (ribosomal protein L31)
- SH3BGRL3 (SH3 domain binding glutamate rich protein like 3)
- RPL5 (ribosomal protein L5)
- S100A11 (S100 calcium binding protein A11)
- RPL37A (ribosomal protein L37a)
- PSD3 (pleckstrin and Sec7 domain containing 3)
- ABI3BP (ABI family member 3 binding protein)
- RPL27A (ribosomal protein L27a)
- LMNA (lamin A/C)
- IL1RAPL1 (interleukin 1 receptor accessory protein like 1)
- RPL9 (ribosomal protein L9)
- KRT17 (keratin 17)
- NRIP1 (nuclear receptor interacting protein 1)
- PICALM (phosphatidylinositol binding clathrin assembly protein)
- HSP90AA1 (heat shock protein 90 alpha family class A member 1)
- RPS3 (ribosomal protein S3)
- ADAMTS16 (ADAM metallopeptidase with thrombospondin type 1 motif 16)
- ZMYND8 (zinc finger MYND-type containing 8)
- TAGLN2 (transgelin 2)
- RPS27 (ribosomal protein S27)
- SCD (stearoyl-CoA desaturase)
- RPL30 (ribosomal protein L30)
- S100A2 (S100 calcium binding protein A2)
- CYB5R3 (cytochrome b5 reductase 3)
- MDK (midkine)
- RPL12 (ribosomal protein L12)
- GOLGA4 (golgin A4)
- RAP1B (RAP1B, member of RAS oncogene family)
- PALLD (palladin, cytoskeletal associated protein)
- RPL28 (ribosomal protein L28)
- RPL35 (ribosomal protein L35)
- RPLP0 (ribosomal protein lateral stalk subunit P0)
- RPS12 (ribosomal protein S12)
- RPS29 (ribosomal protein S29)
- COX4I1 (cytochrome c oxidase subunit 4I1)
- RPL26 (ribosomal protein L26)
- YWHAB (tyrosine 3-monooxygenase/tryptophan 5-monooxygenase activation protein beta)
- HIVEP3 (HIVEP zinc finger 3)
- RPL19 (ribosomal protein L19)
- S100A6 (S100 calcium binding protein A6)
- EIF2S2 (eukaryotic translation initiation factor 2 subunit beta)
- RPL36 (ribosomal protein L36)
